Organism: Homo sapiens
Source: Harmonizome dataset Tahoe Therapeutics Tahoe 100M Perturbation Atlas
Set type: drug perturbation
Association: gene-drug perturbation associations by differential expression of gene following drug perturbation
Measurement: gene expression by RNA-seq

Increased expression (100):
- LOC112694756 (uncharaterized LOC112694756)
- EEF2 (eukaryotic translation elongation factor 2)
- FTH1 (ferritin heavy chain 1)
- EREG (epiregulin)
- SRRM2 (serine/arginine repetitive matrix 2)
- MUC6 (mucin 6, oligomeric mucus/gel-forming (gene/pseudogene))
- HSPA5 (heat shock protein family A (Hsp70) member 5)
- TNS4 (tensin 4)
- CEMIP (cell migration inducing hyaluronidase 1)
- MUC5AC (mucin 5AC, oligomeric mucus/gel-forming)
- GOLGA4 (golgin A4)
- PLEC (plectin)
- TNFRSF10B (TNF receptor superfamily member 10b)
- WDR45B (WD repeat domain 45B)
- NDRG1 (N-myc downstream regulated 1)
- RPL3 (ribosomal protein L3)
- HSP90AB1 (heat shock protein 90 alpha family class B member 1)
- DDIT4 (DNA damage inducible transcript 4)
- KRT18 (keratin 18)
- MDM2 (MDM2 proto-oncogene)
- FAM13A (family with sequence similarity 13 member A)
- RNF145 (ring finger protein 145)
- HNRNPA1 (heterogeneous nuclear ribonucleoprotein A1)
- HDLBP (high density lipoprotein binding protein)
- OGA (O-GlcNAcase)
- EIF1 (eukaryotic translation initiation factor 1)
- EIF4H (eukaryotic translation initiation factor 4H)
- TGFBR2 (transforming growth factor beta receptor 2)
- RBPJ (recombination signal binding protein for immunoglobulin kappa J region)
- GFPT1 (glutamine--fructose-6-phosphate transaminase 1)
- HSPA8 (heat shock protein family A (Hsp70) member 8)
- DSCAM (DS cell adhesion molecule)
- RPS3 (ribosomal protein S3)
- UBA6 (ubiquitin like modifier activating enzyme 6)
- S100P (S100 calcium binding protein P)
- CDH17 (cadherin 17)
- ANKRD11 (ankyrin repeat domain 11)
- CALR (calreticulin)
- DERA (deoxyribose-phosphate aldolase)
- VEGFA (vascular endothelial growth factor A)
- MKNK2 (MAPK interacting serine/threonine kinase 2)
- DSPP (dentin sialophosphoprotein)
- RNF43 (ring finger protein 43)
- NUP58 (nucleoporin 58)
- SF3B1 (splicing factor 3b subunit 1)
- GDF15 (growth differentiation factor 15)
- HERPUD1 (homocysteine inducible ER protein with ubiquitin like domain 1)
- PRRC2C (proline rich coiled-coil 2C)
- TPM3 (tropomyosin 3)
- YBX1 (Y-box binding protein 1)
- LDHA (lactate dehydrogenase A)
- RSRC2 (arginine and serine rich coiled-coil 2)
- ZFC3H1 (zinc finger C3H1-type containing)
- HUWE1 (HECT, UBA and WWE domain containing E3 ubiquitin protein ligase 1)
- TIPARP (TCDD inducible poly(ADP-ribose) polymerase)
- CSNK1A1 (casein kinase 1 alpha 1)
- GARS1 (glycyl-tRNA synthetase 1)
- PRAG1 (PEAK1 related, kinase-activating pseudokinase 1)
- TMF1 (TATA element modulatory factor 1)
- RAB3GAP1 (RAB3 GTPase activating protein catalytic subunit 1)
- ZFAND3 (zinc finger AN1-type containing 3)
- YTHDC1 (YTH N6-methyladenosine RNA binding protein C1)
- HNRNPH1 (heterogeneous nuclear ribonucleoprotein H1)
- RBM39 (RNA binding motif protein 39)
- RAB6A (RAB6A, member RAS oncogene family)
- RTN4 (reticulon 4)
- TFG (trafficking from ER to golgi regulator)
- TXNRD1 (thioredoxin reductase 1)
- TMBIM6 (transmembrane BAX inhibitor motif containing 6)
- MED13L (mediator complex subunit 13L)
- PNN (pinin, desmosome associated protein)
- SRP54 (signal recognition particle 54)
- KDM3A (lysine demethylase 3A)
- ESRP1 (epithelial splicing regulatory protein 1)
- TNKS (tankyrase)
- ACBD3 (acyl-CoA binding domain containing 3)
- NPM1 (nucleophosmin 1)
- CLTC (clathrin heavy chain)
- RACK1 (receptor for activated C kinase 1)
- NUMA1 (nuclear mitotic apparatus protein 1)
- ARHGEF10L (Rho guanine nucleotide exchange factor 10 like)
- MARCHF6 (membrane associated ring-CH-type finger 6)
- CUL3 (cullin 3)
- CNOT1 (CCR4-NOT transcription complex subunit 1)
- NARS1 (asparaginyl-tRNA synthetase 1)
- SLC25A5 (solute carrier family 25 member 5)
- SCARB2 (scavenger receptor class B member 2)
- RPL13A (ribosomal protein L13a)
- PNISR (PNN interacting serine and arginine rich protein)
- GOLGA2 (golgin A2)
- TRA2A (transformer 2 alpha homolog)
- AFDN (afadin, adherens junction formation factor)
- DNAJC5 (DnaJ heat shock protein family (Hsp40) member C5)
- GCLC (glutamate-cysteine ligase catalytic subunit)
- CDK5RAP3 (CDK5 regulatory subunit associated protein 3)
- GSTP1 (glutathione S-transferase pi 1)
- XPOT (exportin for tRNA)
- MPRIP (myosin phosphatase Rho interacting protein)
- ADAM17 (ADAM metallopeptidase domain 17)
- SUPT5H (SPT5 homolog, DSIF elongation factor subunit)

Decreased expression (100):
- NPSR1 (neuropeptide S receptor 1)
- ATP1B1 (ATPase Na+/K+ transporting subunit beta 1)
- CD55 (CD55 molecule (Cromer blood group))
- MYO1E (myosin IE)
- GMDS (GDP-mannose 4,6-dehydratase)
- PTMA (prothymosin alpha)
- SLC12A2 (solute carrier family 12 member 2)
- TMSB10 (thymosin beta 10)
- ANTXR2 (ANTXR cell adhesion molecule 2)
- TPT1 (tumor protein, translationally-controlled 1)
- ALCAM (activated leukocyte cell adhesion molecule)
- GAPDH (glyceraldehyde-3-phosphate dehydrogenase)
- VCL (vinculin)
- NALF1 (NALCN channel auxiliary factor 1)
- GREB1L (GREB1 like retinoic acid receptor coactivator)
- PTPRK (protein tyrosine phosphatase receptor type K)
- HSP90AA1 (heat shock protein 90 alpha family class A member 1)
- GPHN (gephyrin)
- GRIN2B (glutamate ionotropic receptor NMDA type subunit 2B)
- AGAP1 (ArfGAP with GTPase domain, ankyrin repeat and PH domain 1)
- RPS6 (ribosomal protein S6)
- AHNAK (AHNAK nucleoprotein)
- FHIT (fragile histidine triad diadenosine triphosphatase)
- PDE4D (phosphodiesterase 4D)
- EXT1 (exostosin glycosyltransferase 1)
- CCSER1 (coiled-coil serine rich protein 1)
- SMYD3 (SET and MYND domain containing 3)
- PATJ (PATJ crumbs cell polarity complex component)
- IMMP2L (inner mitochondrial membrane peptidase subunit 2)
- PITPNC1 (phosphatidylinositol transfer protein cytoplasmic 1)
- MAML3 (mastermind like transcriptional coactivator 3)
- PDLIM5 (PDZ and LIM domain 5)
- PSD3 (pleckstrin and Sec7 domain containing 3)
- RNF217 (ring finger protein 217)
- SLC35F3 (solute carrier family 35 member F3)
- TPM4 (tropomyosin 4)
- SAMD5 (sterile alpha motif domain containing 5)
- ONECUT3 (one cut homeobox 3)
- ZBTB20 (zinc finger and BTB domain containing 20)
- DIAPH2 (diaphanous related formin 2)
- FRMD5 (FERM domain containing 5)
- RAD51B (RAD51 paralog B)
- ITPR2 (inositol 1,4,5-trisphosphate receptor type 2)
- SOX4 (SRY-box transcription factor 4)
- GBE1 (1,4-alpha-glucan branching enzyme 1)
- EGFR (epidermal growth factor receptor)
- MBNL1 (muscleblind like splicing regulator 1)
- ZSWIM6 (zinc finger SWIM-type containing 6)
- BCAT1 (branched chain amino acid transaminase 1)
- FOXP1 (forkhead box P1)
- PARD3 (par-3 family cell polarity regulator)
- RPS24 (ribosomal protein S24)
- CADPS (calcium dependent secretion activator)
- LPP (LIM domain containing preferred translocation partner in lipoma)
- SH3D19 (SH3 domain containing 19)
- PHLDA1 (pleckstrin homology like domain family A member 1)
- TFF1 (trefoil factor 1)
- PPP3CA (protein phosphatase 3 catalytic subunit alpha)
- LAMA4 (laminin subunit alpha 4)
- SLCO1B3-SLCO1B7 (SLCO1B3-SLCO1B7 readthrough)
- CALB1 (calbindin 1)
- MECOM (MDS1 and EVI1 complex locus)
- PALLD (palladin, cytoskeletal associated protein)
- RPS8 (ribosomal protein S8)
- MAML2 (mastermind like transcriptional coactivator 2)
- CUX1 (cut like homeobox 1)
- PTPRB (protein tyrosine phosphatase receptor type B)
- NRXN3 (neurexin 3)
- S100A10 (S100 calcium binding protein A10)
- B4GALNT3 (beta-1,4-N-acetyl-galactosaminyltransferase 3)
- GCC2 (GRIP and coiled-coil domain containing 2)
- DLGAP1 (DLG associated protein 1)
- PCDH9 (protocadherin 9)
- FBXO11 (F-box protein 11)
- POF1B (POF1B actin binding protein)
- EHBP1 (EH domain binding protein 1)
- BCKDHB (branched chain keto acid dehydrogenase E1 subunit beta)
- SCD (stearoyl-CoA desaturase)
- MYO1D (myosin ID)
- LOC102724023 (glutamine amidotransferase class 1 domain containing 3B)
- PARD3B (par-3 family cell polarity regulator beta)
- RPS25 (ribosomal protein S25)
- DENND1A (DENN domain containing 1A)
- EXOC4 (exocyst complex component 4)
- SLCO1B3 (solute carrier organic anion transporter family member 1B3)
- ROCK2 (Rho associated coiled-coil containing protein kinase 2)
- CCND1 (cyclin D1)
- RIN2 (Ras and Rab interactor 2)
- JMJD1C (jumonji domain containing 1C)
- ZC3HAV1 (zinc finger CCCH-type containing, antiviral 1)
- ACTG1 (actin gamma 1)
- RPS23 (ribosomal protein S23)
- CCDC91 (coiled-coil domain containing 91)
- ARHGAP6 (Rho GTPase activating protein 6)
- ASPH (aspartate beta-hydroxylase)
- NAB1 (NGFI-A binding protein 1)
- PPARG (peroxisome proliferator activated receptor gamma)
- AHCYL2 (adenosylhomocysteinase like 2)
- HMGB1 (high mobility group box 1)
- LSAMP (limbic system associated membrane protein)

Gene set: Abiraterone acetate_LS 180
Abiraterone acetate perturbation in LS 180 cell line (Tahoe Therapeutics)
